Gene set: Class Gata3 Reprograms Gain GSE99479 9
Species: Homo sapiens
Database: Enrichr library RNAseq Automatic GEO Signatures Human
Study: GSE99479
Set type: genes differentially expressed between conditions of a GEO RNA-seq study

Up-regulated or higher (250):
RDH16, ELOVL6, AHNAK2, SLC38A2, CPVL, CCDC88A, MGST1, KCNMB4, FLNA, EFEMP1, BCAR1, RUNX1, SLC40A1, ESRP2, FHOD1, FADS2, CALD1, E2F4, ERBB3, SF3B3, PSMB8, SPINK5, RP11-382A20.3, GNS, DENR,
TEX13C, MAPT, BAG3, BST2, NQO1, RHOQ, WLS, CNPY2, ELOVL4, CDC42EP3, DTX3L, MPC2, EMB, GLG1, POF1B, CYP1A1, OSBPL8, HNRNPA1, UGT3A2, SCARB1, TMEM40, MMP16, ELOVL5, RPS26, CDH1,
HSP90B1, CLIC6, SH3KBP1, SCUBE2, EPS8, ATP1B1, MMAB, NEBL, NACA, CACNA2D1, NOL3, DNAJC22, PLXNA1, FXYD3, KCNS3, GLT8D2, GSE1, XK, BCHE, SLC11A2, CDH3, TMOD2, HK2, P3H3, ARPC3,
GPNMB, VTCN1, MTSS2, RPL6, OS9, CFDP1, ZNF385A, IGF2, EEF1A2, BCAS1, SDC1, KRT80, SHMT2, SLC12A6, SLC16A9, ITGA10, TENM1, SLC6A17, EIF4B, SLC7A5, PIK3R1, FRS2, GNPTAB, CKAP4, SENP1,
NIP7, TMED2, SDC2, MYO1B, ALDH1L2, RPAP3, SULF2, LTA4H, CACNG4, CST6, ELMO3, PSAT1, RCN1, BDKRB2, TIMP2, HTR1A, RASL11B, HLA-E, IGF2BP2, HSF4, SPINK13, VCAN, CTDSP2, RPL13, VSIG10L,
SLC25A3, ZNF512, DCTN2, ATP1B3, CYB5B, USP15, SEL1L3, SOWAHA, SIPA1L2, FKBP5, NDUFA12, STEAP2, RBMS2, UNC13D, GPRC5A, SIDT1, TAP1, SQLE, ALDH3B2, TMEM178B, SNRPF, ANKRD22, ARF3, ARHGEF37, SLFN12,
SYT1, PHLPP2, TMBIM6, FKBP10, SLC22A23, UBE2L6, ENDOD1, DRAM1, KARS1, DERA, PSMD7, ARHGAP15, NXPH4, S100P, BTG1, UTP4, PLA2G4A, COX4I1, TXNRD1, ATP5F1B, PARP9, COL12A1, ANKRD11, CMTR2, PRCP,
HLA-C, CRISP3, SLC7A2, GAGE12G, SYTL2, TMTC2, STEAP1, SUSD5, GAGE12F, C1RL, CYP4X1, CAMK2N1, ARMCX1, AZGP1, SLC3A2, XG, TMT1A, IST1, SERPINA1, SKAP2, CD36, PA2G4, ELAPOR2, CLDN1, ERP29,
GFRA1, CEMIP2, TUBA1B, MAN1A1, KLRG2, SLC38A1, HLA-B, QSOX1, MAP2, NOB1, TUBA1A, ACSL1, NAP1L1, ATXN7L3B, MSRB3, VDR, AARS1, CYFIP2, ANK2, UBE2N, LETMD1, PIP, BEND7, PRR13, ZDHHC2,
CACNB1, ARHGAP24, CLEC3A, RARG, RANBP3L, ATP6V0D1, GINS2, STRAP, CDK2AP1, MLF2, ZNRF1, CD9, NUTF2, MON1B, USP53, STAT2, ALCAM, PXN, TERF2IP, C1orf21, SRGAP2, GABARAPL2, PCDHB3, CAB39L, MAGEA1

Down-regulated or lower (250):
CAPN2, MKX, KIF13A, SLC43A3, GLUL, SSR3, HJURP, LRRN3, TUBB, DNAJC3, CXCL12, CRABP2, GRPR, PRPF3, CLMP, IGFBP4, CDC20B, ADAMTS15, ABCB10, HLTF, FOXN4, SELENOP, TOB1, ZNF629, DNAJA4,
FAM204A, OLFML3, ANKRD10, H3-3A, FARP1, RAB31, LTBP1, INCENP, NEURL1B, MARCHF8, KIF12, AP1S2, ZBBX, SNRNP200, FUS, GRIK3, TUBGCP3, ESCO2, TPP2, FOLR1, AKNA, MAP1A, GNPAT, MIMS2, PCCA,
ABCA3, MUC1, WDR26, WASH5P, H4C8, FAM111A, CA12, NMNAT2, PFKFB3, SERTAD4, LEPR, NRCAM, CLU, NXPH3, PLCE1, FAM8A1, CELSR1, THSD4, EDARADD, ARHGEF6, ABCA12, HMGB2, SRARP, TWIST1, CDC16,
LAMC1, RBM26, QNG1, ESR1, LRIG1, CRAT, MYB, DUSP4, USP11, ECE1, CGGBP1, GJA1, CYB5A, NPEPPS, UBL3, CHSY1, CCL28, PTGER4, SRP9, NDN, KLHL13, SNX1, PREX1, ERO1B, TTC39B,
RHOBTB3, LMX1B, SLC7A8, TTC39A, BROX, FN3K, CCNF, PBK, GASK1A, TGFB3, FLOT1, GRIK4, TGFBR3, SELENBP1, CADM1, PPARGC1A, PPP1R3B, CD24, PPP1R2, CDH10, SUSD3, PLK2, TEX30, SLC47A1, SLC20A1,
AGR2, TM9SF2, SSTR2, FLNB, KCNMA1, PRC1, APBB2, CD44, SPTLC2, ASS1, ADRA2A, HEXA, SCIN, IQSEC1, KIF13B, UPF3A, SMC4, GOLM1, LGALS8, ABAT, CDK14, NBPF15, RIPOR3, OSGIN2, TNIK,
NOD2, SLC25A24, CYP2T1P, AUTS2, CUL4A, ITPK1, LIPH, PPP1R18, SEC23A, JAK1, ARGLU1, AGR3, TSNAX, CAPN1, CHAMP1, WIPI1, CCDC9B, TOP2A, ADCY1, SOWAHC, IGFBP5, MBOAT1, SREK1, ADGRB2, NIPSNAP2,
CABLES1, LDHB, SFXN2, SGMS2, PTP4A2, RAB11FIP4, STK24, BORCS7, NKAIN1, WWC1, SACK1D, PPP2R2C, SEPTIN10, NPNT, PDZK1, EGLN3, C1orf115, LARGE1, TFDP1, ANXA6, ST13, RAB3D, NCMAP, SUPT6H, IARS2,
CCDC82, DHRS13, MECOM, ABCC3, DGLUCY, AMIGO2, PRAG1, BAMBI, SLC6A6, CTSB, ACBD3, RAB18, BTBD6, LAMP1, ACSS1, IQGAP3, KCTD6, SPOCD1, ACOX2, ELOVL2, LIX1L, IRF2BP2, KIAA0040, ARHGEF7, GATA3,
EHHADH, CERS6, TCEA3, NEK11, PAPSS2, AMOTL1, GNA13, ITPRIPL2, WWC3, SCARA3, WDR44, FHL2, KLF6, GPC4, GALC, GPR137B, PLCG1, NBPF9, FOXJ1, TMEM98, MELK, ECT2, KCNK2, LASP1, CPNE8
